Gene set: LJP006 HA1E 24H-radicicol-0.37
Species: Homo sapiens
Database: Enrichr library LINCS L1000 Chem Pert
Set type: genes differentially expressed after treatment with a drug or compound
Resource: https://clue.io/

Up-regulated or higher (79):
ADO, ASS1, ASTN2, ATF3, AZGP1, BCL2A1, BIRC3, CCL2, CCL20, CCL5, CCL8, CD83, CEP15, CHI3L2, CKS2, CNPY3, CX3CL1, CXCL8, DHDDS, DHRS2, DKK1, DLK1, EDN1, EGR2, FABP7,
FLNB, GATA3, GBP2, GPM6B, GSDME, HSP90AB1, HSPA1A, HSPA8, HSPB8, HSPD1, HSPH1, ICAM1, ITPR1, KRT7, LITAF, MAFF, MAOA, MCTP1, MFNG, MYBPC1, NFIB, NFKBIA, NRCAM, P2RX4, P3H2,
PCDH17, PDE4B, PDE4DIP, PIP, PLA2G4C, PRKACB, PTPRN2, RAC2, RELB, RGS5, SATB1, SH3TC1, SLC12A7, SLC5A3, SNX10, SOD2, SORBS1, SPR, STAP2, SYNM, TACC2, TCIM, TESC, TM4SF1, TNF,
TNFAIP2, TNFAIP3, TRIM2, TSPAN8

Down-regulated or lower (67):
- ADAM12 (ADAM metallopeptidase domain 12)
- ADGRG1 (adhesion G protein-coupled receptor G1)
- AMDHD2 (amidohydrolase domain containing 2)
- AMMECR1 (AMMECR nuclear protein 1)
- ARG1 (arginase 1)
- CBLB (Cbl proto-oncogene B)
- CD36 (CD36 molecule (CD36 blood group))
- CDKN1C (cyclin dependent kinase inhibitor 1C)
- CEACAM5 (CEA cell adhesion molecule 5)
- CFD (complement factor D)
- CIRBP (cold inducible RNA binding protein)
- COL1A1 (collagen type I alpha 1 chain)
- COMP (cartilage oligomeric matrix protein)
- CRABP2 (cellular retinoic acid binding protein 2)
- CREB1 (cAMP responsive element binding protein 1)
- CXCL12 (C-X-C motif chemokine ligand 12)
- DDX17 (DEAD-box helicase 17)
- DHCR24 (24-dehydrocholesterol reductase)
- EPHB2 (EPH receptor B2)
- FABP4 (fatty acid binding protein 4)
- FAM3C (FAM3 metabolism regulating signaling molecule C)
- FLRT2 (fibronectin leucine rich transmembrane protein 2)
- GGH (gamma-glutamyl hydrolase)
- GREM1 (gremlin 1, DAN family BMP antagonist)
- GSTA1 (glutathione S-transferase alpha 1)
- HMOX1 (heme oxygenase 1)
- HOXA5 (homeobox A5)
- IGF1R (insulin like growth factor 1 receptor)
- IGFBP2 (insulin like growth factor binding protein 2)
- IGFBP3 (insulin like growth factor binding protein 3)
- IGKV4-1 (immunoglobulin kappa variable 4-1)
- IGLJ3 (immunoglobulin lambda joining 3)
- INHBA (inhibin subunit beta A)
- INSIG1 (insulin induced gene 1)
- KLF4 (KLF transcription factor 4)
- LAPTM4B (lysosomal protein transmembrane 4 beta)
- LCN2 (lipocalin 2)
- LGR4 (leucine rich repeat containing G protein-coupled receptor 4)
- LIPA (lipase A, lysosomal acid type)
- LOX (lysyl oxidase)
- LRRC17 (leucine rich repeat containing 17)
- MAFB (MAF bZIP transcription factor B)
- MAN1A1 (mannosidase alpha class 1A member 1)
- MFAP5 (microfibril associated protein 5)
- MMP2 (matrix metallopeptidase 2)
- MOK (MOK protein kinase)
- NEFL (neurofilament light chain)
- NT5DC2 (5'-nucleotidase domain containing 2)
- POLR2L (RNA polymerase II, I and III subunit L)
- POU2AF1 (POU class 2 homeobox associating factor 1)
- PPARG (peroxisome proliferator activated receptor gamma)
- PRAME (PRAME nuclear receptor transcriptional regulator)
- SELENOP (selenoprotein P)
- SERPINE2 (serpin family E member 2)
- SKAP2 (src kinase associated phosphoprotein 2)
- SLC37A4 (solute carrier family 37 member 4)
- SNAI2 (snail family transcriptional repressor 2)
- SNRNP25 (small nuclear ribonucleoprotein U11/U12 subunit 25)
- SRPX (sushi repeat containing protein X-linked)
- SST (somatostatin)
- STUB1 (STIP1 homology and U-box containing protein 1)
- TCN1 (transcobalamin 1)
- TFR2 (transferrin receptor 2)
- TGFBI (transforming growth factor beta induced)
- TNC (tenascin C)
- VCAN (versican)
- VTCN1 (V-set domain containing T cell activation inhibitor 1)
